Organism: Homo sapiens
Source: Enrichr library LINCS L1000 Chem Pert
Set type: genes differentially expressed after treatment with a drug or compound
Resource: https://clue.io/

Up-regulated or higher (133):
PGC, EPS8L2, TBC1D4, EPRS1, UCP2, DUSP14, STX3, EPCAM, BBX, CEP350, SLPI, TENT5A, SLC2A3, AURKA, TMPRSS3, FXR1, MFAP5, ACKR3, NEU1, CTNNA1, NUDT9, HSPA4L, GLG1, QPRT, SLC5A3,
ZNF292, KLHL24, DNAJB1, EGFR, MXI1, HSP90B1, ARG2, SULT1A1, ABL1, USP7, P4HA2, IGL, USP47, HSPA8, PKN2, AKAP8L, PRDX2, CASP7, LOX, MAN2A1, CYP4B1, GABARAPL1, SFTPC, EFNB2, KIF5B,
JUP, VLDLR, MYLIP, NFIL3, TFAP2C, TBX3, UBXN7, SLC26A2, TNPO1, AFF1, CRYAB, SFTPB, ALDOC, PIAS1, IGHM, FOXO4, GAS6, NKX2-1, ADAM10, WSB1, FZD7, HSPA1A, CADM1, CRABP2, RETREG1,
SCPEP1, CRABP1, PNKP, SLC25A36, MAPK13, ZNF331, FAS, RND3, SFN, ITPR3, HSPB8, HOXA5, PAM, PIK3R3, SLIT2, STK26, IGKV4-1, NXN, MAPKAPK2, RABEP2, ATP1B1, NDRG1, PGF, SLC11A2, PLOD1,
TRIM38, EGFL6, SLC2A1, DDX17, GPC3, TXNIP, RYBP, PRKCZ, KDM5B, SFTPD, CGA, ZNF91, HMOX1, FOLR1, CDKN1C, PPL, SEC31A, PRSS21, BTN3A2, MKRN1, CSRP2, GPX3, WIF1, DSP, STAG2,
H2BC8, RBPJ, UBB, KRT13, RRBP1, KRT15, PBXIP1, TNNC1

Down-regulated or lower (131):
ABCC3, AKAP12, AKR1B10, ALDH3A1, ALOX5, AMIGO2, ANXA1, BAMBI, BHLHE40, BIRC5, BRCA1, CCK, CCL2, CCNA2, CD69, CDC45, CDC7, CDCA4, CDK2, CDKN3, CENPU, CEP15, CEP55, CHGB, CHL1,
CILP, CKLF, CNN3, CNTN1, COL3A1, CRYBG1, CSTA, CXCL8, DDX10, DHFR, DMAC2L, DTL, DUSP6, EGR3, ELK3, EMP1, EREG, F3, FEN1, GATM, GINS2, GJA1, GNG11, GPX2, HNMT,
IER3, IL1R1, ITGB1BP1, KCTD12, KIF20A, KYNU, LGALS4, LMCD1, LYSET, LYZ, MARCKS, MARCKSL1, MCM10, MCM4, MCM5, MCUB, MELK, MMD, MMP7, MMP9, MYBL2, NAV3, NEDD9, NFIB, NLRP2,
NT5E, PCSK1, PDE4B, PDGFRA, PDLIM5, PFKFB3, PHLDA1, PLAT, PLSCR1, POLE2, POSTN, PRIM1, PRKACB, PRKAR2B, PRKCA, PRPS2, PRSS2, PRSS3, PTGS2, PTPN12, PXMP2, RAB31, RANBP1, RECQL, RFC3,
RGS1, RPA3, RRM2, RUBCNL, S100P, SELL, SERPINB2, SERPINB9, SERPINE1, SNAP25, SORL1, SPRY2, SRI, ST3GAL5, STMN1, SULF1, TACC3, TFPI2, THBS1, TIMP1, TK1, TMED2, TMX1, TPM1, TRMT5,
UBE2N, UBR7, UGDH, WSB2, YWHAH, ZFPM2

Gene set: LJP006 A549 24H-radicicol-10
